Gene set: Methotrexate_A-427
Species: Homo sapiens
Database: Harmonizome dataset Tahoe Therapeutics Tahoe 100M Perturbation Atlas
Description: Methotrexate perturbation in A-427 cell line (Tahoe Therapeutics)
Set type: drug perturbation
Association: gene-drug perturbation associations by differential expression of gene following drug perturbation
Measurement: gene expression by RNA-seq

Increased expression (100):
- PCBP2 (poly(rC) binding protein 2)
- SCD (stearoyl-CoA desaturase)
- EEF2 (eukaryotic translation elongation factor 2)
- HSP90AB1 (heat shock protein 90 alpha family class B member 1)
- RPL3 (ribosomal protein L3)
- RPS18 (ribosomal protein S18)
- TPM3 (tropomyosin 3)
- HMGA1 (high mobility group AT-hook 1)
- NPM1 (nucleophosmin 1)
- YBX1 (Y-box binding protein 1)
- HNRNPA1 (heterogeneous nuclear ribonucleoprotein A1)
- LDHA (lactate dehydrogenase A)
- PGK1 (phosphoglycerate kinase 1)
- HLA-A (major histocompatibility complex, class I, A)
- RPS3 (ribosomal protein S3)
- ENO1 (enolase 1)
- PLK2 (polo like kinase 2)
- PHLDA1 (pleckstrin homology like domain family A member 1)
- GJA1 (gap junction protein alpha 1)
- PRRC2A (proline rich coiled-coil 2A)
- RPS7 (ribosomal protein S7)
- DHFR (dihydrofolate reductase)
- RERE (arginine-glutamic acid dipeptide repeats)
- POTEF (POTE ankyrin domain family member F)
- AXIN2 (axin 2)
- EZR (ezrin)
- MED13L (mediator complex subunit 13L)
- HDGF (heparin binding growth factor)
- PTMS (parathymosin)
- PDK4 (pyruvate dehydrogenase kinase 4)
- CLDND1 (claudin domain containing 1)
- SLC2A3 (solute carrier family 2 member 3)
- DNAJC5 (DnaJ heat shock protein family (Hsp40) member C5)
- NFE2L1 (NFE2 like bZIP transcription factor 1)
- EIF5AL1 (eukaryotic translation initiation factor 5A like 1)
- ANXA1 (annexin A1)
- SNCA (synuclein alpha)
- EPHA6 (EPH receptor A6)
- FAT1 (FAT atypical cadherin 1)
- CRISPLD1 (cysteine rich secretory protein LCCL domain containing 1)
- TGM2 (transglutaminase 2)
- RNPS1 (RNA binding protein with serine rich domain 1)
- CEP250 (centrosomal protein 250)
- FBL (fibrillarin rRNA 2'-O-methyltransferase)
- PHC3 (polyhomeotic homolog 3)
- UBA1 (ubiquitin like modifier activating enzyme 1)
- DBN1 (drebrin 1)
- CDK19 (cyclin dependent kinase 19)
- SFPQ (splicing factor proline and glutamine rich)
- NUMA1 (nuclear mitotic apparatus protein 1)
- UBC (ubiquitin C)
- PPP1R15A (protein phosphatase 1 regulatory subunit 15A)
- VAT1 (vesicle amine transport 1)
- BAG6 (BAG cochaperone 6)
- PSMD2 (proteasome 26S subunit ubiquitin receptor, non-ATPase 2)
- DDX3Y (DEAD-box helicase 3 Y-linked)
- AFDN (afadin, adherens junction formation factor)
- HDAC9 (histone deacetylase 9)
- CCNL1 (cyclin L1)
- CD46 (CD46 molecule)
- GSK3B (glycogen synthase kinase 3 beta)
- USP5 (ubiquitin specific peptidase 5)
- SNRNP200 (small nuclear ribonucleoprotein U5 subunit 200)
- EEF1G (eukaryotic translation elongation factor 1 gamma)
- DDX39B (DExD-box helicase 39B)
- MYH9 (myosin heavy chain 9)
- PRKCI (protein kinase C iota)
- NSUN6 (NOP2/Sun RNA methyltransferase 6)
- SSRP1 (structure specific recognition protein 1)
- RAD23B (RAD23 nucleotide excision repair protein B)
- MCL1 (MCL1 apoptosis regulator, BCL2 family member)
- RAB11FIP3 (RAB11 family interacting protein 3)
- YWHAH (tyrosine 3-monooxygenase/tryptophan 5-monooxygenase activation protein eta)
- EGLN1 (egl-9 family hypoxia inducible factor 1)
- LAPTM4A (lysosomal protein transmembrane 4 alpha)
- AP2M1 (adaptor related protein complex 2 subunit mu 1)
- PRKAR1A (protein kinase cAMP-dependent type I regulatory subunit alpha)
- HNRNPR (heterogeneous nuclear ribonucleoprotein R)
- RBM4 (RNA binding motif protein 4)
- MKRN1 (makorin ring finger protein 1)
- SCARB1 (scavenger receptor class B member 1)
- GNPDA1 (glucosamine-6-phosphate deaminase 1)
- HEXIM1 (HEXIM P-TEFb complex subunit 1)
- YWHAE (tyrosine 3-monooxygenase/tryptophan 5-monooxygenase activation protein epsilon)
- HELB (DNA helicase B)
- BNIP3 (BCL2 interacting protein 3)
- MYH14 (myosin heavy chain 14)
- KMT2C (lysine methyltransferase 2C)
- MEMO1 (mediator of cell motility 1)
- MYL6 (myosin light chain 6)
- PFDN5 (prefoldin subunit 5)
- INPPL1 (inositol polyphosphate phosphatase like 1)
- TRIM28 (tripartite motif containing 28)
- ZBED2 (zinc finger BED-type containing 2)
- EIF4G1 (eukaryotic translation initiation factor 4 gamma 1)
- BRWD1 (bromodomain and WD repeat domain containing 1)
- ICAM1 (intercellular adhesion molecule 1)
- GPX4 (glutathione peroxidase 4)
- VPS8 (VPS8 subunit of CORVET complex)
- DCTN1 (dynactin subunit 1)

Decreased expression (100):
GAPDH SEMA3A NLGN1 PDE4D PCDH7 ANKRD12 MMP12 DCBLD2 HSP90B1 ROBO2 TPT1 SLC38A2 MYL12B SMC4 TAS2R14 DPYD ACTG1 HMGA2 RAB7A STARD4 VDAC1 SERPINB2 JMJD1C EHBP1 LRRTM4
SMURF2 ANKRD28 HSPA5 TMSB10 NAP1L1 AREG RPS6 ADGRG6 TMEM41B ZNF804A RPS24 NF1 CMSS1 NIPBL CANX CLTC MTAP RPL38 FUS USP34 RIMS2 AP3B1 TXNRD1 RPLP0 IFIH1
NDUFV2 TFPI TENM3 RPLP2 RSF1 RPL19 RPL35A VIM FAF1 CALM2 BPTF ZNF207 RPS8 PRKDC ASPH NFE2L2 NFAT5 SMCHD1 AP2B1 ERBB4 DLC1 RPLP1 RPS27A CEP95 AFF4
LMO7 CCDC88A RPS15 YAP1 ARB2A HMGB1 HSP90AA1 RPL34 XPO1 KCMF1 RPL9 RBM39 TM4SF1 TBC1D5 H1-0 MBNL1 ROCK2 ERO1A EIF4G3 U2SURP EXOC4 KPNB1 RPL8 DNAH14 IGF2BP2
